# CPC008 A375 24H-BRD-K45399554-10.0

Organism: Homo sapiens
Source: Enrichr library LINCS L1000 Chem Pert
Set type: genes differentially expressed after treatment with a drug or compound
Resource: https://clue.io/

Up-regulated or higher (95):
- AMOT (angiomotin)
- APEH (acylaminoacyl-peptide hydrolase)
- APOBEC3A (apolipoprotein B mRNA editing enzyme catalytic subunit 3A)
- APOBEC3B (apolipoprotein B mRNA editing enzyme catalytic subunit 3B)
- ARHGAP28 (Rho GTPase activating protein 28)
- ARID4B (AT-rich interaction domain 4B)
- ASAP2 (ArfGAP with SH3 domain, ankyrin repeat and PH domain 2)
- ATN1 (atrophin 1)
- ATXN10 (ataxin 10)
- BATF (basic leucine zipper ATF-like transcription factor)
- BEX4 (brain expressed X-linked 4)
- BTF3P11 (basic transcription factor 3 pseudogene 11)
- CA12 (carbonic anhydrase 12)
- CACYBP (calcyclin binding protein)
- CBFA2T2 (CBFA2/RUNX1 partner transcriptional co-repressor 2)
- CBLL1 (Cbl proto-oncogene like 1)
- CDC14A (cell division cycle 14A)
- CDC20 (cell division cycle 20)
- CDK2AP1 (cyclin dependent kinase 2 associated protein 1)
- CDS2 (CDP-diacylglycerol synthase 2)
- CEP76 (centrosomal protein 76)
- CHRDL1 (chordin like 1)
- CHRND (cholinergic receptor nicotinic delta subunit)
- CIZ1 (CDKN1A interacting zinc finger protein 1)
- CLPX (caseinolytic mitochondrial matrix peptidase chaperone subunit X)
- CLTA (clathrin light chain A)
- CNPPD1 (cyclin Pas1/PHO80 domain containing 1)
- COX5A (cytochrome c oxidase subunit 5A)
- CR2 (complement C3d receptor 2)
- CYP1A2 (cytochrome P450 family 1 subfamily A member 2)
- CYP2E1 (cytochrome P450 family 2 subfamily E member 1)
- DBI (diazepam binding inhibitor, acyl-CoA binding protein)
- DLGAP1 (DLG associated protein 1)
- DLGAP4 (DLG associated protein 4)
- DNAJC9 (DnaJ heat shock protein family (Hsp40) member C9)
- DR1 (down-regulator of transcription 1)
- DSG2 (desmoglein 2)
- DUSP26 (dual specificity phosphatase 26)
- DYNC1LI2 (dynein cytoplasmic 1 light intermediate chain 2)
- EMC8 (ER membrane protein complex subunit 8)
- EP400 (E1A binding protein p400)
- EPPK1 (epiplakin 1)
- EPRS1 (glutamyl-prolyl-tRNA synthetase 1)
- FGA (fibrinogen alpha chain)
- FSD1 (fibronectin type III and SPRY domain containing 1)
- GALR2 (galanin receptor 2)
- GHR (growth hormone receptor)
- GMNN (geminin DNA replication inhibitor)
- GNB5 (G protein subunit beta 5)
- GRK6 (G protein-coupled receptor kinase 6)
- HMGXB4 (HMG-box containing 4)
- HUNK (hormonally up-regulated Neu-associated kinase)
- HUS1 (HUS1 checkpoint clamp component)
- IDH3G (isocitrate dehydrogenase (NAD(+)) 3 non-catalytic subunit gamma)
- IFT81 (intraflagellar transport 81)
- IGHM (immunoglobulin heavy constant mu)
- IGKC (immunoglobulin kappa constant)
- IGSF3 (immunoglobulin superfamily member 3)
- INAVA (innate immunity activator)
- INPP5B (inositol polyphosphate-5-phosphatase B)
- KANSL1L (KAT8 regulatory NSL complex subunit 1 like)
- KAT8 (lysine acetyltransferase 8)
- KCNF1 (potassium voltage-gated channel modifier subfamily F member 1)
- KDM5B (lysine demethylase 5B)
- KIAA0509
- KIF22 (kinesin family member 22)
- L1CAM (L1 cell adhesion molecule)
- LILRB3 (leukocyte immunoglobulin like receptor B3)
- LOX (lysyl oxidase)
- MAP2K2 (mitogen-activated protein kinase kinase 2)
- NAXD (NAD(P)HX dehydratase)
- NCR3 (natural cytotoxicity triggering receptor 3)
- NOP14-AS1 (NOP14 antisense RNA 1)
- NOTCH1 (notch receptor 1)
- NPM1 (nucleophosmin 1)
- NR2E3 (nuclear receptor subfamily 2 group E member 3)
- NRIP3 (nuclear receptor interacting protein 3)
- NRXN2 (neurexin 2)
- PATJ (PATJ crumbs cell polarity complex component)
- PLCE1 (phospholipase C epsilon 1)
- PRKCI (protein kinase C iota)
- PRPF4 (pre-mRNA splicing tri-snRNP complex factor PRPF4)
- PRY (PTPN13 like Y-linked)
- PTPRC (protein tyrosine phosphatase receptor type C)
- PVALB (parvalbumin)
- REEP4 (receptor accessory protein 4)
- SEC63 (SEC63 protein translocation regulator)
- ST8SIA3 (ST8 alpha-N-acetyl-neuraminide alpha-2,8-sialyltransferase 3)
- TBC1D1 (TBC1 domain family member 1)
- TDRD3 (tudor domain containing 3)
- TMEM106C (transmembrane protein 106C)
- UBR7 (ubiquitin protein ligase E3 component n-recognin 7)
- ZNF10 (zinc finger protein 10)
- ZNF589 (zinc finger protein 589)
- ZWINT (ZW10 interacting kinetochore protein)

Down-regulated or lower (70):
ATP5MJ, SMYD3, INPP1, DFFB, NOP14-AS1, CHD7, CCL18, EHMT1, ZDHHC6, DKK3, ARL3, KHDC4, APOF, ZNF83, PRAMEF12, AP3S2, ASB1, PIGB, CCL5, EXTL1, PRB1, CDK1, ARG2, FAM222B, CASP2,
HEMK1, CHRNG, ETHE1, BMP2K, EPHB1, ATPAF2, HMGCS1, MELK, MTCL1, ARRB2, BHMT2, AASDHPPT, CACNA1I, CREB3L1, DEPDC5, LSR, ZNF862, ZNF821, BHLHE40, ADGRB3, CCHCR1, CHIC2, ABLIM1, ABCD1, ESS2,
ABCC6, CISD1, RETREG2, ARHGAP25, HMGCR, YJU2, ATG9A, FMO2, ADM, ICAM1, CACNB1, SMC4, AGK, GABRR2, ZSCAN12, ARHGEF40, UBE2J1, PIN1, IFT38, DYRK1B
